Gene set: BRD-K15166186_TL_HRAS27 BRD-K15166186_HT29_6.0_h_10.0_um
Species: Homo sapiens
Database: Harmonizome dataset LINCS L1000 CMAP Signatures of Differentially Expressed Genes for Small Molecules
Set type: small molecule perturbation
Association: gene-small molecule associations by differential expression of gene following small molecule perturbation
Measurement: gene expression by L1000 assay

Increased expression (17):
- 1060P11.3
- ACAT1 (acetyl-CoA acetyltransferase 1)
- C1orf115 (chromosome 1 open reading frame 115)
- CDKN1C (cyclin dependent kinase inhibitor 1C)
- CYP1B1 (cytochrome P450 family 1 subfamily B member 1)
- CYP51A1 (cytochrome P450 family 51 subfamily A member 1)
- EIF2S3 (eukaryotic translation initiation factor 2 subunit gamma)
- INSIG1 (insulin induced gene 1)
- IRS2 (insulin receptor substrate 2)
- LAMP1 (lysosome associated membrane protein 1)
- LEF1 (lymphoid enhancer binding factor 1)
- MYB (MYB proto-oncogene, transcription factor)
- RBKS (ribokinase)
- RFK (riboflavin kinase)
- SERPINB2 (serpin family B member 2)
- SLC16A1 (solute carrier family 16 member 1)
- XBP1 (X-box binding protein 1)

Decreased expression (15):
CCNA1 GSTA1 RGS2 FBXL12 PXDN PLEKHM1 ARMCX2 ACKR3 RGS1 MATN2 KCNJ2 TRIM2 SPINK4 F2RL1 PTHLH
